# Rimonabant (Hydrochloride)_SW1417

Organism: Homo sapiens
Source: Harmonizome dataset Tahoe Therapeutics Tahoe 100M Perturbation Atlas
Set type: drug perturbation
Association: gene-drug perturbation associations by differential expression of gene following drug perturbation
Measurement: gene expression by RNA-seq

Rimonabant (Hydrochloride) perturbation in SW1417 cell line (Tahoe Therapeutics)

Increased expression (100):
- PTMA (prothymosin alpha)
- HSP90AB1 (heat shock protein 90 alpha family class B member 1)
- KRT18 (keratin 18)
- SEMA3B (semaphorin 3B)
- PPP1R15A (protein phosphatase 1 regulatory subunit 15A)
- CTNNB1 (catenin beta 1)
- NPM1 (nucleophosmin 1)
- FXR1 (FMR1 autosomal homolog 1)
- BHLHE40 (basic helix-loop-helix family member e40)
- SRRM2 (serine/arginine repetitive matrix 2)
- HNRNPA2B1 (heterogeneous nuclear ribonucleoprotein A2/B1)
- SET (SET nuclear proto-oncogene)
- RPS3 (ribosomal protein S3)
- CCNL1 (cyclin L1)
- LUC7L3 (LUC7 like 3 pre-mRNA splicing factor)
- UBC (ubiquitin C)
- NCKAP1 (NCK associated protein 1)
- PCBP2 (poly(rC) binding protein 2)
- KMT2E (lysine methyltransferase 2E (inactive))
- VEGFA (vascular endothelial growth factor A)
- HDGF (heparin binding growth factor)
- TFG (trafficking from ER to golgi regulator)
- ELF3 (E74 like ETS transcription factor 3)
- EPCAM (epithelial cell adhesion molecule)
- HSPA8 (heat shock protein family A (Hsp70) member 8)
- PABPC1 (poly(A) binding protein cytoplasmic 1)
- TRA2A (transformer 2 alpha homolog)
- MKLN1 (muskelin 1)
- EEF2 (eukaryotic translation elongation factor 2)
- B4GALT5 (beta-1,4-galactosyltransferase 5)
- LRRFIP2 (LRR binding FLII interacting protein 2)
- TPM3 (tropomyosin 3)
- MTMR3 (myotubularin related protein 3)
- RPS12 (ribosomal protein S12)
- DNAJC5 (DnaJ heat shock protein family (Hsp40) member C5)
- HNRNPU (heterogeneous nuclear ribonucleoprotein U)
- RAD23B (RAD23 nucleotide excision repair protein B)
- MATR3 (matrin 3)
- RPL3 (ribosomal protein L3)
- HNRNPA1 (heterogeneous nuclear ribonucleoprotein A1)
- ANKRD11 (ankyrin repeat domain 11)
- ARHGAP12 (Rho GTPase activating protein 12)
- WAC (WW domain containing adaptor with coiled-coil)
- DYRK1A (dual specificity tyrosine phosphorylation regulated kinase 1A)
- MIER1 (MIER1 transcriptional regulator)
- HSP90B1 (heat shock protein 90 beta family member 1)
- RNF145 (ring finger protein 145)
- CALR (calreticulin)
- DSPP (dentin sialophosphoprotein)
- SRRM1 (serine and arginine repetitive matrix 1)
- AKAP12 (A-kinase anchoring protein 12)
- ATL2 (atlastin GTPase 2)
- HSP90AA1 (heat shock protein 90 alpha family class A member 1)
- USP3 (ubiquitin specific peptidase 3)
- TOP2B (DNA topoisomerase II beta)
- TMSB4X (thymosin beta 4 X-linked)
- KDM3A (lysine demethylase 3A)
- RPL4 (ribosomal protein L4)
- HNRNPA3 (heterogeneous nuclear ribonucleoprotein A3)
- POTEF (POTE ankyrin domain family member F)
- EEF1A1 (eukaryotic translation elongation factor 1 alpha 1)
- CKAP5 (cytoskeleton associated protein 5)
- PNN (pinin, desmosome associated protein)
- KTN1 (kinectin 1)
- YWHAQ (tyrosine 3-monooxygenase/tryptophan 5-monooxygenase activation protein theta)
- SLC20A1 (solute carrier family 20 member 1)
- BCLAF1 (BCL2 associated transcription factor 1)
- RPS6 (ribosomal protein S6)
- HNRNPH1 (heterogeneous nuclear ribonucleoprotein H1)
- EIF4G2 (eukaryotic translation initiation factor 4 gamma 2)
- ASPH (aspartate beta-hydroxylase)
- FAR1 (fatty acyl-CoA reductase 1)
- MKRN1 (makorin ring finger protein 1)
- U2SURP (U2 snRNP associated SURP domain containing)
- RALB (RAS like proto-oncogene B)
- MED13L (mediator complex subunit 13L)
- PUM2 (pumilio RNA binding family member 2)
- PDIA6 (protein disulfide isomerase family A member 6)
- HNRNPR (heterogeneous nuclear ribonucleoprotein R)
- HNRNPDL (heterogeneous nuclear ribonucleoprotein D like)
- TNIP1 (TNFAIP3 interacting protein 1)
- PAPOLA (poly(A) polymerase alpha)
- SUCO (SUN domain containing ossification factor)
- GLS2 (glutaminase 2)
- RPL5 (ribosomal protein L5)
- CASC3 (CASC3 exon junction complex subunit)
- FMR1 (fragile X messenger ribonucleoprotein 1)
- UBA6 (ubiquitin like modifier activating enzyme 6)
- RPL7 (ribosomal protein L7)
- ERO1A (endoplasmic reticulum oxidoreductase 1 alpha)
- RPS17 (ribosomal protein S17)
- SSRP1 (structure specific recognition protein 1)
- KDM1A (lysine demethylase 1A)
- HLA-A (major histocompatibility complex, class I, A)
- MYH9 (myosin heavy chain 9)
- KDM6A (lysine demethylase 6A)
- DDIT4 (DNA damage inducible transcript 4)
- RPL7A (ribosomal protein L7a)
- PPP1CB (protein phosphatase 1 catalytic subunit beta)
- NAMPT (nicotinamide phosphoribosyltransferase)

Decreased expression (100):
- NCEH1 (neutral cholesterol ester hydrolase 1)
- MACC1 (MET transcriptional regulator MACC1)
- GAPDH (glyceraldehyde-3-phosphate dehydrogenase)
- EZR (ezrin)
- EGR1 (early growth response 1)
- PTPRN2 (protein tyrosine phosphatase receptor type N2)
- AGAP1 (ArfGAP with GTPase domain, ankyrin repeat and PH domain 1)
- BCL2L1 (BCL2 like 1)
- NFAT5 (nuclear factor of activated T cells 5)
- RPL35A (ribosomal protein L35a)
- VCL (vinculin)
- LOC112694756 (uncharaterized LOC112694756)
- RAB7A (RAB7A, member RAS oncogene family)
- IMMP2L (inner mitochondrial membrane peptidase subunit 2)
- TNFRSF21 (TNF receptor superfamily member 21)
- MAML2 (mastermind like transcriptional coactivator 2)
- TMSB10 (thymosin beta 10)
- RALY (RALY heterogeneous nuclear ribonucleoprotein)
- STAT1 (signal transducer and activator of transcription 1)
- PCLO (piccolo presynaptic cytomatrix protein)
- MYO1E (myosin IE)
- SQSTM1 (sequestosome 1)
- ARFGEF2 (ARF guanine nucleotide exchange factor 2)
- SMURF2 (SMAD specific E3 ubiquitin protein ligase 2)
- ADNP (activity dependent neuroprotector homeobox)
- ZBTB20 (zinc finger and BTB domain containing 20)
- NEBL (nebulette)
- RABGEF1 (RAB guanine nucleotide exchange factor 1)
- ZBTB38 (zinc finger and BTB domain containing 38)
- GNAS (GNAS complex locus)
- HM13 (histocompatibility minor 13)
- PLSCR1 (phospholipid scramblase 1)
- TGFA (transforming growth factor alpha)
- H1-0 (H1.0 linker histone)
- SLC20A2 (solute carrier family 20 member 2)
- PTPRK (protein tyrosine phosphatase receptor type K)
- TAX1BP1 (Tax1 binding protein 1)
- SNTB1 (syntrophin beta 1)
- PATJ (PATJ crumbs cell polarity complex component)
- PKP4 (plakophilin 4)
- EXOC4 (exocyst complex component 4)
- JMJD1C (jumonji domain containing 1C)
- TAS2R14 (taste 2 receptor member 14)
- GOLGB1 (golgin B1)
- MYOF (myoferlin)
- CUX1 (cut like homeobox 1)
- TXNRD1 (thioredoxin reductase 1)
- WWC1 (WW and C2 domain containing 1)
- GMDS (GDP-mannose 4,6-dehydratase)
- PCSK5 (proprotein convertase subtilisin/kexin type 5)
- PARP14 (poly(ADP-ribose) polymerase family member 14)
- RUNX1 (RUNX family transcription factor 1)
- KDM7A (lysine demethylase 7A)
- ANKHD1 (ankyrin repeat and KH domain containing 1)
- CD55 (CD55 molecule (Cromer blood group))
- SCD (stearoyl-CoA desaturase)
- ZNFX1 (zinc finger NFX1-type containing 1)
- NF1 (neurofibromin 1)
- TIMP2 (TIMP metallopeptidase inhibitor 2)
- MAP4 (microtubule associated protein 4)
- ABTB2 (ankyrin repeat and BTB domain containing 2)
- TJP1 (tight junction protein 1)
- IFRD1 (interferon related developmental regulator 1)
- IRF2BP2 (interferon regulatory factor 2 binding protein 2)
- SLC38A1 (solute carrier family 38 member 1)
- ARF1 (ARF GTPase 1)
- LPP (LIM domain containing preferred translocation partner in lipoma)
- SERINC5 (serine incorporator 5)
- UBE2H (ubiquitin conjugating enzyme E2 H)
- PMEPA1 (prostate transmembrane protein, androgen induced 1)
- NABP1 (nucleic acid binding protein 1)
- ZNF217 (zinc finger protein 217)
- SLC12A2 (solute carrier family 12 member 2)
- FTH1 (ferritin heavy chain 1)
- EHBP1 (EH domain binding protein 1)
- RNF213 (ring finger protein 213)
- ARIH1 (ariadne RBR E3 ubiquitin protein ligase 1)
- PRELID2 (PRELI domain containing 2)
- COPB2 (coat protein complex I subunit beta 2)
- SDK1 (sidekick cell adhesion molecule 1)
- CPEB4 (cytoplasmic polyadenylation element binding protein 4)
- GCC2 (GRIP and coiled-coil domain containing 2)
- CALU (calumenin)
- OXSR1 (oxidative stress responsive kinase 1)
- RPS21 (ribosomal protein S21)
- POLR2A (RNA polymerase II subunit A)
- SP100 (SP100 nuclear body protein)
- ZSWIM6 (zinc finger SWIM-type containing 6)
- RAB22A (RAB22A, member RAS oncogene family)
- CDK13 (cyclin dependent kinase 13)
- DCBLD2 (discoidin, CUB and LCCL domain containing 2)
- SMYD3 (SET and MYND domain containing 3)
- HDLBP (high density lipoprotein binding protein)
- IARS1 (isoleucyl-tRNA synthetase 1)
- FRMD5 (FERM domain containing 5)
- RIGI (RNA sensor RIG-I)
- RRBP1 (ribosome binding protein 1)
- CDC42BPA (CDC42 binding protein kinase alpha)
- HSPA5 (heat shock protein family A (Hsp70) member 5)
- VPS13B (vacuolar protein sorting 13 homolog B)
